Thymine Glycosylase Melanoma Tdg GSE123681 1
Homo sapiens, Enrichr library RNAseq Automatic GEO Signatures Human

Study: GSE123681
Set type: genes differentially expressed between conditions of a GEO RNA-seq study

Up-regulated or higher (250):
SESN3, TCN1, DUSP16, COL15A1, DCAF5, BAAT, PRKXP1, C2orf66, CDK6, CEP85L, KCNC3, MBTD1, SEMA3A, AMOTL2, LRIG3, TBXAS1, ITIH6, FIGN, SLC6A13, KLF7, BTBD19, SEMA7A, CFAP144P1, HEY2, BICDL1,
HECTD2, RUBCNL, STK35, XDH, MTUS1, CFAP43, EPHB1, TSPYL2, PPM1L, IGF2BP1, SRRM5, TRIM16, MUC7, FGF1, RBAK, SULF1, TMED5, PRICKLE2, NCAM2, DENND2D, TARS3, ZNF763, SPTBN5, ATP8A1, TNFSF4,
S100B, ITGA4, CCN2, ABCB5, SLCO2B1, PMP2, SPATA2, RGPD6, ADAM23, TOM1L2, PTPN4, PTBP2, ZNF189, MFAP3L, SLC20A1, MEX3C, SPDYE6, GALNT10, RAB30, LCTL, NR6A1, IPPK, IL1RAP, CPEB2, EPHB3,
AP5Z1, PER1, MAPK6, KCNT1, C5orf47, MAF, TXK, MCFD2, ADAM19, YOD1, TENT5C, GRK5, HOXA1, TFE3, SOX5, GLCCI1, ANO2, G6PC2, SPRING1, BUD13P1, TBX3, CCDC142, GULP1, PLPP3, SELENON,
ICAM1, S100A16, IGF2BP3, THBS1, FREM2, PPP1R9A, THEM4, SENP2, AMOT, DGKI, FAM13B, COL6A5, HMGA2, PTPRZ1, AC125232.1, ELSPBP1, PLEKHA7, ARHGAP28, SIK3, DLC1, LRGUK, LIMA1, ME3, FBXW10B, KCNH8,
DYRK2, STK40, NDEL1, ZNF556, DNAH9, N4BP2L1, PLA2G15, SEL1L3, COL4A1, LIMK1, TGFBR3, NID1, CTD-3088G3.8, FLVCR2, CDH2, MINAR1, HSD3B2, CFAP161, CDH19, MPZ, NPL, SLC9A6, PRTG, ONECUT2, PCSK6,
PPP4R1L, PLXND1, MLC1, ATXN1, LRRTM1, SNAP23, MGLL, ADAM17, DLX2, ALPK3, ANKH, MGAT4B, USP32P3, CAB39L, COLQ, FAM3C, CSPG4P12, BMX, RAB15, RP11-95M15.2, F3, RP11-603J24.9, RP11-729L2.2, PLK3, RASA2,
STIM2, USP6NL, ATXN7L3B, ZC3H11B, LBH, PDE3B, BTG2, MTMR9, DNM3, EGR2, GALNT7, FNDC3B, NKAIN4, NFKBIB, YPEL2, NOL4L, DGKK, PNLIPRP3, SMURF2, SORT1, HMOX1, TRPM3, GABRR2, EFCAB13, ITGA5,
PNRC2, ABCA4, CLIP4, STRA6, PLCL1, CBLB, DYDC2, PLAG1, FREM1, TMEM86A, LYZ, KALRN, TRIM16L, GNPTAB, MMP15, TULP3, RASL11B, TRIM38, ATP6V0D2, HSD17B3, KCNJ13, CPD, DDR2, GZF1, SLC16A6,
SCARB2, ITGB3, FKBP5, SPTY2D1, PLEKHM1, DICER1, NT5E, SEMA6D, SLC12A7, SLAMF7, DPH3, MAP3K9, ACE2, FAM222B, SESN2, ZNF778, POLR3G, ZBTB20, ENPP5, SPOCD1, IGSF22, GPR158, GALNT1, PSD3, CLSTN2

Down-regulated or lower (250):
CPNE2, CYB5B, PPP1CC, EMP3, TMPRSS13, H2AC19, ARL4C, F2RL1, GASK1B, PTRH1, MEGF6, SLC67A1, NPTN, EPHB4, LAMP1, STK39, D2HGDH, B3GALNT1, RNF187, TMEM8B, OPRL1, ANKRD9, DIPK1C, SLCO4A1, DNPEP,
BOC, QDPR, COX18, SGSH, HDAC6, EEF2, PEX12, PLSCR1, APLP1, SLC36A4, TXNL4A, RAB27A, SMIM3, ORAI3, NUDCD3, MRPS14, NREP, ABHD14B, NSG1, IFIT1, PPTC7, INSIG1, SLC66A3, ISG15, MMGT1,
TOMM20, MAPK11, PTGR3, SUCLG2, NDRG2, HNRNPAB, C2orf72, PFKL, MAOB, GAS6, MCM5, AK4, NDUFA7, IARS2, POMGNT2, ERFE, H2AJ, CMTM6, ARPIN, DAZAP2, RIMKLA, DIRAS1, ZDHHC24, MRPL42, GINS1,
BMP7, TUSC1, FLNA, CEP15, H1-10, GAS1, STARD4, ACOT2, SLC35B2, IMPA2, FBXO7, RETSAT, CHST14, TMEM129, EML2, PRMT2, LHPP, VAMP3, BCAM, KLHL23, RCC1L, TMPRSS5, LRP11, OSBPL5, MED16,
TMEM51, ELOVL2, CAMKK2, TMEM42, VPS35L, CLDN23, KIAA0040, SNCA, MLX, SLC19A1, STK32C, CHAF1B, RMND5B, OLFM2, CTSV, TNNT1, EPHA2, ACP1, DSCC1, RTN2, FIG4, PRELID2, IDH2, TAP2, FYTTD1,
ST6GALNAC2, SLC25A1, PROCR, PDZRN3, PCSK2, DARS2, EIF5A, ADCK1, PSMB9, GINS2, PACC1, C6orf89, FXYD6, ERAL1, B4GAT1, SLC45A3, TOR3A, PPP1CA, ADRA2C, BRD3OS, KCNAB2, RAB26, IGFBP3, UNC45A, GLTP,
ISOC1, ULBP2, ANAPC5, QSOX2, TYR, PIGV, POC1B-GALNT4, THG1L, IMPDH1, ALG9, DTD1, PKN1, GLIPR2, KHK, HS1BP3, ASB2, PTDSS1, FABP7, TRAPPC6A, TMEM35B, TTLL12, LSM4, FNDC10, SRSF2, HAUS4,
TMEM54, NUDT8, C16orf95, GM2A, RNASEH2A, CA9, FAM174A, ATPAF1, ALDH7A1, STMN3, NIPAL3, CDC42EP3, ACAT2, RAN, N4BP3, SLC35A1, DCTPP1, DNAJC9, TRIR, MAPK8IP2, UBA3, IGSF8, EFNB3, SLC29A4, SCD,
HK1, ZBED1, TNFRSF21, C1QL1, ABR, CNRIP1, SLC29A1, C12orf57, SERPINF1, RAC3, HSD11B2, PHYH, TMEM164, C1RL, TRIM7, CCDC22, IMPDH2, USP22, ABHD17C, POC1A, ALDH3B1, PPP1R14C, CAPN3, SLC22A31, CBX6,
NUDT1, CLSTN1, PCNA, CAPG, YIPF5, HACD4, NRM, MAP2K6, B4GALT1, LGALSL, LBR, ARFGAP2, ST3GAL5, RNH1, RAB1B, IFI27L1, TMEM185A, CTLA4, AGRN, RNF126, EIF5AL1, YBX2, GPT2, HIBADH, CD74
